# PD Changed Genes In Human Prefrontal Cortex PMID29375298

Organism: Homo sapiens
Source: Enrichr library HDSigDB Human 2021
Set type: gene signatures collected for Huntington's disease research
Resource: https://www.hdinhd.org/

Genes (1726):
PIK3R4, S100A7A, RACK1, DROSHA, UBQLNL, DNM1L, HLTF, SPCS1, SPACA6, ACADVL, CUZD1, THNSL1, APPL1, RGL2, MFN1, SF3B4, SIGLEC5, NANOS2, TCF15, NETO1, DLD, RCC2, NUDT16L1, LAT, DNM3,
DDX42, JMJD6, TOP2B, CCDC14, SIX4, POLDIP3, ATL1, TOR4A, FKBP4, AXL, SCT, SLC23A3, TM4SF1, MKNK2, RIMS1, SIX5, KDM4D, COG6, SLC25A40, TRAF2, USP14, LRRC7, PARD3, RAB11FIP2, WDR44,
NBN, DTWD2, EFCAB10, TTC21B, ISYNA1, PRKCI, HECTD1, TNIP2, VPS50, PPWD1, PPP1R14B, BDNF, PPP1R18, ABCD1, HMGCLL1, IFT70B, MTR, OLA1, RASGRF1, AGK, TRAPPC6B, FBXO25, DNASE1L2, TMX3, EZR,
MAPKAPK2, PXN, UQCC1, GLIS2, ZNF597, PTPRF, PLAA, TTF1, TTC8, TRUB1, DOCK4, MFSD6, RNASET2, GAD2, RFX2, TPH1, CAPS2, EMP3, STARD10, IRF3, CRACR2B, CHRM2, HSPA1B, CCSER2, OSBPL7,
ANPEP, AUP1, SLC43A3, PKN3, P3H1, CPT1B, FBXO36, RXRA, ANK3, ABCE1, PLIN5, PRKAR1A, ZBTB24, MTPAP, FBXO22, SCN11A, SAMD1, MAPKAPK5, PPP1R3G, PRSS42P, FES, LIN54, DMAC2L, RUNDC1, ERICH3,
SLC50A1, EBI3, WFS1, CD47, PSMD5, SLC25A32, ZNF484, EPOR, CDC5L, RBSN, CEP68, GNRH1, ADO, KIAA0232, MFSD8, DCXR, SEC23A, SEMA3F, LRP12, EPM2AIP1, WDR12, LANCL1, TRAM2, AGPAT2, PRPS2,
RPS19, MICALL2, LCN6, PCNX1, NHLRC3, SLC17A9, ISY1, BCAM, TGIF1, USP21, RNF166, SEMA4B, PSMA3, TCF3, EXOC6B, RGS9BP, MED7, TIGD5, NAGS, TMED4, NUP133, RFX1, RFC3, HPR, TRMT9B,
S100A4, FNDC11, LRP4, B4GALNT4, ARL1, CCDC102A, BRWD1, GRTP1, PLEKHO2, AREL1, CTDSP2, TCERG1, SALL3, TMEM128, PLCG1, ARMCX3, PMS2, NCF4, KLHL6, VPS13B, TAF4B, MAD2L2, FBXO38, SWAP70, PRICKLE3,
PARPBP, SH3TC1, MRPL38, TRAM1L1, COX18, PTH1R, CACNB4, WDR17, RASGRP1, WBP1L, NARS1, GABPB1, NINJ1, SPECC1L, VAPB, IRF7, PCSK1, PRKAG1, USO1, IBTK, FGR, TATDN3, GRAMD1A, TMEM231, MRPS30,
MT-ND6, TAL1, VRK1, SAT1, PAFAH1B3, ARIH1, GPR149, NR2C2, OLFM3, RRM2B, SIAH3, PCDHAC1, HAPLN1, HS6ST2, FBXO2, EGFL7, CD180, NFATC4, TBC1D31, SPINDOC, ATOH8, PCP4L1, POLR2J, TMEM150A, FRMPD4,
TMEM216, RPS16, LRPPRC, TEPSIN, IRAK1BP1, IFT52, NMNAT2, CFD, PLAG1, DNAJB7, NUDT21, CIP2A, HACE1, DNAJB1, BBS7, CARD14, MAPK8, PLPP6, RPH3A, RAD18, WDR3, PLCL2, PACSIN2, KMT5A, TRPM4,
ZNF667, SCFD2, ATXN7L3B, FAM229A, PALD1, TSC22D3, SLC8A1, POLD1, SPINK8, GPALPP1, GART, STEEP1, ADGRB3, HSPA14, TRIP10, COL25A1, EIF3G, AZI2, FBXL22, MOB3C, PSMC2, IMPDH1, EEF2KMT, SLC43A1, CD63,
AKAP6, MCM4, MFSD2A, ICE1, TMEM219, SAMD13, RAMACL, NECTIN2, PAK4, HACL1, PLA1A, DPP9, AURKC, YME1L1, TRNAU1AP, LARP1B, UNC79, FZD8, NLN, TNFRSF10D, STK11, HBS1L, ZCCHC8, IMPA2, PAIP2,
DUSP9, PRR14, GAS7, TPRA1, MAL2, RAD17, FOXD4L6, ATE1, PEAR1, NUP155, UBALD2, SLC26A6, ITGB5, NORAD, MINDY3, BCL6, PROCA1, SZRD1, PLOD1, SLC75A1, ZC3H12A, MPZ, HSF4, DOP1A, ACTR2,
PTPN4, STX11, CDK11A, PAFAH1B1, GNB2, MED29, SPAG5, FADS3, VTA1, STXBP5L, RELA, KDM4E, ECE1, CD4, KIF3A, UBTD1, KLKB1, LYL1, SCHIP1, SMIM17, GAK, RING1, PGGHG, EXOC1, RBBP9,
NPAT, AGER, CEBPB, IFT140, IARS1, L2HGDH, BOC, TRMT1, VMO1, SLC6A13, DMPK, DHX57, KLK14, ABCD4, CES2, ADSS2, SLC5A3, UQCC3, RCAN2, TAF8, STK11IP, ARFGEF1, CSNK2A1, PIK3CD, NIF3L1,
MICA, IL15RA, CARF, RHOC, AVL9, ME2, UBALD1, CACUL1, GRN, TMEM71, DUSP23, FSTL3, AFG3L2, LIG4, UBE2J2, PATE2, PARVG, UTP25, CXCL16, NELFA, SFPQ, LGALS9C, QRICH2, RAB6A, GPR137,
MAP2, ABCB6, PGPEP1, RUFY3, DSCC1, GPR35, HLCS, STAU2, CLEC18A, DEDD2, RNF14, KLHL17, NDUFA9, IFI27L1, COLGALT1, LARP4B, CHIC2, NDUFS1, DANCR, SCN8A, SEL1L, VPS36, SDHAF4, BTF3L4, VAMP4,
COL19A1, RAB3B, CDC45, SERPINC1, SLC25A36, NUTM2A, STX12, TMEM54, GTF2H3, UBP1, IRF1, EFEMP2, RTCA, GPER1, DDX27, ARMCX5, UIMC1, LRRC8B, NALCN, DPP7, SFTPA2, ACOX2, TXLNA, STOX2, MYSM1,
ZFP28, SAT2, KBTBD7, EVA1B, SCRIB, MAF1, HP, DZANK1, CDK11B, CCHCR1, SLC25A15, TYRP1, PARP2, PPP4C, TP53I13, MGAT1, GDF1, CDC27, RLF, KAT2A, USP13, EEF1AKMT2, RSRC1, ZDHHC7, RIN3,
SLC19A1, NRM, SLC12A6, ISY1-RAB43, AZIN1, TSPAN14, RNF150, DDHD1, POLR2J3, GTF2IRD1, DDIT4L, SPMIP10, IFI27, RCOR3, FARSB, TTC13, GLT8D1, ENTPD5, PRMT6, SHISA3, MPPE1, NDUFA5, CNOT12, SGTB, ORC3,
VPS8, SLC35B4, DIS3, MAP3K6, NFKB2, RAB6C, PDGFRB, SRP72, ARL6IP4, ZNF334, TACC3, PPP1R3D, ZDHHC23, SNRPA1, TCP11L1, BTBD8, SEMA6D, WDR77, NLGN1, FOXD4L3, HDAC10, PDGFRL, LGALS9, ZKSCAN7, LGALS9B,
NAA35, GOLT1B, BRD4, SC5D, MACROD1, IFT38, GIMAP1, CCSAP, ASH2L, PTOV1, GTF2H5, NADK, P3H2, STARD6, UPK1A, REP15, SUFU, NUPR1, IMMT, SNAPC3, SPR, PRLHR, TRIM9, KLHL42, SCX,
TIMM8A, SLC41A1, GIPC3, HECTD2, LRRC49, NAALADL1, CLDN7, DGKI, MSH3, CASP7, OTOS, PHLDB3, NPC1L1, ARHGAP45, TRIM28, TNFSF12-TNFSF13, ZNF205, PPP1R2, SLC6A12, DMRTC1, LNP1, NAF1, SERF2, MIGA1, TAF2,
SIRT6, TXNDC15, S100A7, PLIN2, DNAJC6, NAE1, FAM167B, FANCD2, ZNF711, STAT1, EFCAB6, ETHE1, PLPPR4, ANK2, LMAN2L, TBC1D9, FAM86B2, PUS3, ENOPH1, SASH1, KRI1, SUCLA2, BRI3, EPHX1, CPLANE1,
PLCB3, SENP6, SORBS3, EFNB1, GJA4, PMF1, ASH1L, CXCR4, KLHDC1, IRF5, CHML, NREP, LRRC32, ATG4B, MRPS16, TRIM47, ANKRD13D, U2AF2, CDK10, CEP83, ATG14, MCL1, FOXD4, HDGF, BRAT1,
NUDT17, GABRA6, ITPR3, ST6GAL2, NTPCR, EVC2, FGF17, XPO7, POLR2J2, NFE2, ATP5PB, BCL3, RASAL3, YKT6, RARG, SNAP25, SDHC, LMBR1, CXXC1, GAD1, ITPR1, SCG2, UST, SIRT7, SLC25A1,
BRAF, PROSER2, MAPK9, HAUS7, RTKN2, EYA2, HIF3A, LTBR, SPOUT1, NRN1, GDAP1, ITGA7, SLFN5, ATMIN, ZNF583, PBX1, FPGT-TNNI3K, PEG3, SRRT, SERAC1, ITPRIP, RSAD1, UBAP1, PHF21B, SLC4A11,
SLC25A48, RPLP1, GPR135, CFAP263, PLAUR, PHF7, RAP1GDS1, RBM38, IL4R, PPM1H, IL10RB, MAGI2, ADAMTS10, GRIK2, SNHG3, GPX1, TMOD2, DTX2, PABPN1, ADAMTS2, CCKAR, EIF4H, CAMK4, ZNF235, AGFG2,
TARBP1, KANK2, ATP6V1G2, TMEM18, PPP1R2P1, CD320, NOS3, RYR2, TSN, ABI2, MTMR6, LATS2, ARMCX4, ZC2HC1A, NUTM2G, RAB40AL, SUPT7L, THAP4, RASAL2, S100A6, CMTM3, GZMM, SLC4A10, CRYZL1, AANAT,
PRRG4, DDHD2, ANKRD13C, ADAM33, CDC50A, MROH6, SIPA1, GGT5, DYNC2LI1, TCP11, GSK3B, RPGRIP1L, PCLO, CHD6, TLE3, KAT8, PRPF31, MAP4K1, PSMG1, SEC61A2, PLEKHG2, TRAPPC11, USP33, SELENOI, ADAM22,
ANKRD37, CCPG1, CCER2, GTF2E2, STK38, API5, BICRAL, LRRC17, TTC14, GPR4, DVL1P1, DMAC1, CALN1, DHFR, PPP6C, CARD9, CDH8, DNAJC18, SERPINH1, ADRA2C, ZRANB3, EAF1, ARID5A, FKBP10, BCAT2,
ICAM2, FBXW2, RPE, ENTR1, MED25, SLC37A3, TBCEL, TTC38, GPR158, CKAP5, MYCBP2, CEACAM19, FOXD4L4, SERTAD3, LTN1, SUPT16H, PALM3, ICA1, SGIP1, MMRN2, PEX6, MSX1, UTP23, PGAP6, CSNK2A3,
RASIP1, ERLEC1, SNX4, NFKBIA, FURIN, VAT1, PNP, RILPL2, HSPB2, LAT2, LRRC3, NXN, RPL36, BORCS8-MEF2B, CLEC18C, DMXL1, RAB6D, MTREX, PPP2R2B, FRAT2, C2CD5, MTX3, TAB3, ZNF25, TEAD2,
DXO, RNPEPL1, RCE1, SLC3A2, LMLN, ZC3H13, RAB24, SCOC, PHF21A, MRPS25, VPS4B, SMO, CEP170, CD200, TCIRG1, SLC25A41, PXDC1, MAFF, RPAP3, INPP5E, MIIP, TECTA, GPS2, CUL2, CHDH,
XKR9, TRIM66, BOD1L1, TMX4, L3HYPDH, RGS7BP, NUTM2E, MRPL30, WHR1, INPP5D, FASTKD2, RAD50, DLAT, ERI2, CAMTA1, LAPTM4B, ZBBX, IL2RG, E2F4, SERTAD4, ITGA10, PPP1R13L, STIP1, KIFBP, ARK2C,
IL17RB, JAZF1, PSMA5, LSM10, RASSF1, MTMR9, DVL1, GABRG3, CASP4, PNRC1, DHRS4L2, HK3, CELSR1, RUFY1, SEC23IP, PSPN, MRPL32, CDK2AP2, TDG, TLR5, PLEKHM3, CASD1, UBAC1, POLR3B, CNOT3,
HSPA1A, MAPRE2, DUS4L, ATP9A, GPHN, DUSP4, NSUN3, P4HA2, PPP1R2B, PCTP, CARD10, WDR6, SAR1A, SPATA7, HEYL, PARD6G, ACTN2, LINC01089, SCYL3, APOA1, BEX4, CRBN, CNTNAP2, PTCD2, TRAPPC5,
PJA2, CFAP69, AKAP11, EIF1AD, OGFOD1, RAB32, DDAH2, TMEM44, RAB40A, SIRT4, PHETA1, DLG2, PRDM16, ACSL4, FOXD1, ANAPC16, NAA10, SNRPA, ASTE1, TMEM176B, PRAP1, RGS7, FAM181B, AIMP2, CHEK2,
DOK6, HSPB9, TMEM92, MANF, TOMM70, PREPL, TAF9B, ZNF444, SLC25A27, EPB41L3, FIZ1, CISTR, CDKN2C, STX17, OGFR, CEBPD, CLEC18B, RIC1, SCN2A, NPRL3, AXIN1, TLE1, RFNG, CRELD1, DUBR,
USP9X, PSIP1, PRKAA1, SCLT1, THOC6, NEU3, HIC1, AHI1, MBD5, TMT1B, HVCN1, SORCS3, RNF135, LUC7L2, TNNI3K, ZNF124, SST, BMP2K, LNPK, CALM1, GPCPD1, ATRN, FLT4, SYT11, SLC6A4,
GPSM3, PTPRA, CGAS, SCAF8, TNFRSF1A, RMP64, SEC22B, STAMBPL1, TNFRSF10B, NBEA, ZNF780A, RINT1, PRKD2, TGIF2, CRPPA, GABRB2, B4GALT6, ABCA5, ANAPC1, CAP2, GSTP1, PIK3C3, SEC22A, VAMP7, FOXF1,
DNAJC27, AKT3, MLKL, HLX, PIAS2, BRCC3, GTPBP10, CYP2S1, SRD5A1, PANK3, SESN2, PDE6G, CDKL2, PPEF1, UBQLN1, LCN10, COX10, GALNT13, PPM1L, SLC39A9, OXNAD1, SLC25A16, ADRB2, MMP9, DIRAS2,
GIT1, SORL1, EPS15, TBL1XR1, DMRTC1B, APP, MTSS2, DTX3, S100A7P3, HSF1, NRSN1, SYDE1, CCDC43, CCL17, FTSJ3, HEATR5B, TBC1D2B, AKT1S1, STARD8, SLC12A7, CCDC9, C1QTNF12, KLHL27, KIF21A, MBTPS2,
RBM3, EIF4E3, TSLIG3B, HSBP1L1, PDCD6, ARPC1B, NDFIP1, CCDC194, PHPT1, TCF7L1, SLC4A8, MSH2, SLC25A39, PKN1, AK1, GSTCD, RIIAD1, WARS2, ZNF768, SMOX, HSPB1, TRAPPC8, SRPK2, FANCM, MAK16,
RREB1, HYAL1, KIF20B, WDHD1, WDR47, FAAP20, NOP2, BSG, RCC1, PPIP5K2, ZNF268, PBXIP1, PLEKHH3, WDR88, ANKLE1, CD151, SGSM3, SAFB2, LEKR1, COA7, PLTP, KLF15, HIGD1B, DEDD, ZNF280D,
BANP, TASP1, BACE2, PSD3, ACTR10, FBXO9, SMTN, GPR137C, CMSS1, CDC40, RASGRP4, LTBP3, ARRB2, ATR, SLC7A5, CHRNA10, PCYOX1L, GFM1, SOX12, HMBOX1, MBLAC2, TDP1, SERINC1, ARMC2, FKBP5,
WDR7, OSTN, OR2H2, BCL6B, ASPRV1, KDM4F, FITM1, UCK1, UBLCP1, EFNA4, WDR35, GEM, ARHGEF19, PRUNE2, ROBO2, PLXNC1, CKS2, CHST14, SERPINF2, ZNF511, ANO2, RANBP17, LIME1, ZSWIM2, GPRASP1,
ARAP1, ZNF703, KPNA1, SLC16A14, SYTL4, NXT1, DAXX, SIGLEC14, GABRR2, BCAT1, CLCF1, PSPC1, DHRS4, AMN1, DPP8, FOXD4L5, TYK2, ATF6, TMEFF1, CLDN5, ZNF236, TCEAL9, TOR1A, OPA1, IMPACT,
SCARF2, MRPL3, ZWILCH, AHSA1, DYNC2I2, FXYD5, LPGAT1, POLR3F, MEX3A, MORC2, ECPAS, KIF7, FZD9, PYGO2, LAMB2, PMF1-BGLAP, PLEC, ODAD3, GMFG, MTMR3, APEX2, EIF4EBP1, PCBD1, TXNDC9, ELOVL6,
RALGAPB, UQCRC2, CLOCK, ADAM32, ITPKB, TCAP, PML, TMEM161A, PHF20L1, NOTCH4, AGFG1, RGS4, PODN, HTR4, SIGIRR, LRRC39, METRNL, TRMT11, HMG20B, FAM86B1, MTBP, RBM12, GDPD3, GMPS, SRBD1,
VWC2, PPFIA2, SMARCD3, PCGF1, MYO1F, ENGASE, PRKACB, RUFY2, SCAMP2, DHX34, PCOLCE, UCHL5, ZNF692, IER2, DHFR2, ZNF438, RPS21, EID2B, CIRBP, NBEAL2, EGFL8, NAPSA, ABHD18, NF1, RHBDF1,
ALKBH8, TIMM10B, TPD52L1, EMX2, DNAJC10, AKAP8L, UNC80, REPS1, INPPL1, SNX33, USF2, ANKRD35, PCDHA1, HSD17B12, FIGNL1, HDAC7, NUP93, SYNJ1, LPAR2, ITFG1, WAS, FZD4, GATAD2A, MOB3A, SMIM14,
TSPYL5, EPHA2, ALDH1A3, OXCT1, SLCO4A1, ICA1L, SERINC3, LRRTM3, MIR9-2HG, MED14, XRCC3, VPS37D, SFTPA1, TDRKH, EXOG, KCNK6, PTBP1, MIA, SLC15A3, FYN, EIF4E, PCDHA3, EXOC8, CNTNAP5, PHKB,
SQOR, PLEKHB2, MTMR7, MAP10, VWA8, TIMM23, WDR45, PIK3R5, TNFSF12, HAUS8, DCLK1, FAM47E-STBD1, WBP11, TERF1, ZRSR2, ZMYM4, MAGI1, GSTM2, CEP41, HEBP2, VEZT, FOXF2, TMEM176A, MAGI3, BAG3,
KRAS, NUTM2B, PRR5, TRAPPC13, DLGAP1, ARSB, CHM, MRAS, ADAT2, DYNC1LI1, FBXO46, RAD1, ZNF395, KCNE4, PIK3R2, REXO4, SRARP, LRRC40, ZNF169, EIF4G3, RAMP3, MTCH2, SLC30A9, FRY, PPCS,
CSF1, TOPBP1, ZMYND8, ATP2A2, PDCD6IP, ZNF706, SAMD12, TFCP2, DNAJC16, PPM1N, RNLS, CCND3, HECW2, RECQL4, BDP1, LYRM2, BFSP1, IFT70A, EZHIP, ATP13A1, FOXD4L1, MBD4, LSMEM1, MED20, HMGCS1,
CYRIB, NTN4, ECD, MEPCE, CAPN2, ZNF467, DISP1, TFAP2C, CLU, KHDRBS1, G0S2, AEN, DOK1, GALNT11, CASP1, GUF1, POLR2H, CUL5, NIBAN2, RCN3, MBD3, ACP1, CCNH, TMEM81, PSMB2,
TMUB1, NXF1, PIK3R1, COL5A3, DPAGT1, EPS8L1, TRIM23, CCDC148, RAMAC, PLK1, CPNE1, ZNF382, PRX, MSANTD3-TMEFF1, DOCK3, SLC52A3, CBX2, TMEM100, BPGM, SELENBP1, SDAD1, MT2A, MT3, DLL4, SBNO2,
DOCK6, RABL3, MRPS27, GSAP, COX11, FAR2, CDKL5, BNIPL, GTF2H1, RIPOR3, ARMC10, YWHAZ, GAREM2, IFT27, FBXL7, BBOF1, VMA21, CYB561D2, METTL2B, ZNF454, AP1S3, SERTAD1, ZNF853, TSPO, UGGT2,
NACC2, COTL1, PRELID3A, ZNF787, ZNF449, FHOD1, SPIN1, ATG2B, ADCYAP1, DMXL2, ATF4, LBX2, NUP42, SPRTN, ERCC6L2, ZRSR2P1, PLRG1, TMEM62, FAM43A, TBX19, MYO5A, ZNF287, ZYG11B, OTOGL, SCARF1,
HDHD2, TTC3, RAB3GAP2, MICU3, RRM1, ACADSB, ANKRD31, RNMT, IHH, MYLK2, NFIL3, ZNF365, MYT1L, RBM25, CLCN3, TUBE1, RNGTT, PROB1, PTPRR, TBX6, STXBP2, MIGA2, UBE3A, DTYMK, MSI1,
SLFNL1, SLC39A11, ODF2L, TRPC1, PWP1, HERC1, NAV3, TMEM91, TNFRSF10A, SMIM3, KCNAB1, TOR2A, FSTL5, MAP3K13, METTL2A, CLTC, RGS19, SLC4A1AP, CSTB, PLIN4, TOMM20, MTMR4, KRIT1, EHMT1, NUTM2D,
RAMP1, STAM, ZDHHC18, GPR61, KIAA1143, FZD2, PHF1, TMEM33, RNASEH2C, MEF2B, MICB, ZNF136, JDP2, PLCB1, FCGRT, LYRM7, PYROXD1, YPEL3, DDIT4, RAB40B, HSPA1L, NR1H3, EPHA5, ATXN10, HHEX,
RPL7L1, GALM, IFI27L2, RPEL1, MAX, SLC23A2, CHMP5, CD37, TIMM23B, NUTM2F, MOV10, ESAM, GSDMD, SMCO4, RBMS2, MRPS6, DHRS4L1, RAB3IL1, CDA, CEL, SMG5, LONP2, MOB2, ANGPT2, FLT3LG,
NUDC, RHBDF2, FTO, CFB, RASA1, HOOK2, DHRS3, CLASP2, ZNF780B, DCTN4, GAS2L1, TENT5C, TRDMT1, UNC93B1, ATAD1, RHPN1, INHBB, DHX36, A4GALT, RAB13, HES7, UBR3, CCDC171, TGFB1, FAM47E,
FBLN1, FBXO16, SLC38A1, PNPLA2, NRXN3, SLC6A15, ZNF670, SYAP1, COL12A1, TRIM8, KLHL21, FKTN, VEGFB, GLI1, XKR4, MAP2K3, MT1X, ZNF358, RGL3, HMG20A, EHBP1L1, FABP1, P3H4, PER1, TBC1D19,
PLK4, MTA2, GEN1, TRABD, ZGLP1, MAPK6, SLC39A10, DRAM1, MCRIP2, CYBA, UNC119, TTC28, HSD11B2, SLC19A3, HIVEP2, SLC7A14, ARHGAP20, MPV17L, TNIP1, SPCS3, NEMP2, ZBTB8A, IHO1, ZNF852, DYNC1I1,
CSK, SLC7A9, NEK10, TPST2, RBM6, KYAT3, SMG9, GIMAP5, RFX8, TNFRSF10C, PNPLA6, COPS9, VASP, DZIP3, MIER2, BPNT2, BBS4, TUBA1C, PPBP, LANCL2, LRP11, SCRN3, KATNAL1, CASP5, COX15,
RNF38

Study: PMID:29375298
